Organism: Homo sapiens
Source: Harmonizome dataset CMAP Signatures of Differentially Expressed Genes for Small Molecules
Set type: small molecule perturbation
Association: gene-small molecule associations by differential expression of gene following small molecule perturbation
Measurement: gene expression by microarray

Increased expression (98):
- TNIK (TRAF2 and NCK interacting kinase)
- ZMIZ2 (zinc finger MIZ-type containing 2)
- MINDY3 (MINDY lysine 48 deubiquitinase 3)
- ABHD18 (abhydrolase domain containing 18)
- MAP4 (microtubule associated protein 4)
- RERE (arginine-glutamic acid dipeptide repeats)
- TESPA1 (thymocyte expressed, positive selection associated 1)
- SEC24D (SEC24 homolog D, COPII component)
- ITGB2 (integrin subunit beta 2)
- RAB33B (RAB33B, member RAS oncogene family)
- STAC (SH3 and cysteine rich domain)
- GATA3 (GATA binding protein 3)
- TRAPPC14 (trafficking protein particle complex subunit 14)
- SIRT6 (sirtuin 6)
- PIM2 (Pim-2 proto-oncogene, serine/threonine kinase)
- ZNF224 (zinc finger protein 224)
- ZNF512B (zinc finger protein 512B)
- CASKIN2 (CASK interacting protein 2)
- ERN2 (endoplasmic reticulum to nucleus signaling 2)
- CFDP1 (chromatin remodeling protein CFDP1)
- HOXA4 (homeobox A4)
- CALML4 (calmodulin like 4)
- SLC48A1 (solute carrier family 48 member 1)
- ARNT (aryl hydrocarbon receptor nuclear translocator)
- TRIM2 (tripartite motif containing 2)
- MTAP (methylthioadenosine phosphorylase)
- RUSC2 (RUN and SH3 domain containing 2)
- CHD7 (chromodomain helicase DNA binding protein 7)
- H2AX (H2A.X variant histone)
- PSMB8 (proteasome 20S subunit beta 8)
- LPIN2 (lipin 2)
- EVI5 (ecotropic viral integration site 5)
- MYO9A (myosin IXA)
- SPATA2L (spermatogenesis associated 2 like)
- OPTN (optineurin)
- LIMS2 (LIM zinc finger domain containing 2)
- MAP1S (microtubule associated protein 1S)
- GREM1 (gremlin 1, DAN family BMP antagonist)
- FYN (FYN proto-oncogene, Src family tyrosine kinase)
- ELP6 (elongator acetyltransferase complex subunit 6)
- SULT1A1 (sulfotransferase family 1A member 1)
- FCMR (Fc mu receptor)
- TNFRSF25 (TNF receptor superfamily member 25)
- SLC6A8 (solute carrier family 6 member 8)
- FOXO1 (forkhead box O1)
- BTN3A1 (butyrophilin subfamily 3 member A1)
- RUNDC3B (RUN domain containing 3B)
- PTPRH (protein tyrosine phosphatase receptor type H)
- PRKRIP1 (PRKR interacting protein 1)
- EIF3M (eukaryotic translation initiation factor 3 subunit M)
- RUNX3 (RUNX family transcription factor 3)
- CTDSPL (CTD small phosphatase like)
- IDH3G (isocitrate dehydrogenase (NAD(+)) 3 non-catalytic subunit gamma)
- TMEM80 (transmembrane protein 80)
- DOCK9 (dedicator of cytokinesis 9)
- SPTLC2 (serine palmitoyltransferase long chain base subunit 2)
- IFIT3 (interferon induced protein with tetratricopeptide repeats 3)
- ARMC9 (armadillo repeat containing 9)
- STAG3 (STAG3 cohesin complex component)
- MFGE8 (milk fat globule EGF and factor V/VIII domain containing)
- DLGAP4 (DLG associated protein 4)
- CGREF1 (cell growth regulator with EF-hand domain 1)
- MAST3 (microtubule associated serine/threonine kinase 3)
- CLDN1 (claudin 1)
- MAPT (microtubule associated protein tau)
- ERAP2 (endoplasmic reticulum aminopeptidase 2)
- ZNF318 (zinc finger protein 318)
- KIAA0319L (KIAA0319 like)
- PBX2 (PBX homeobox 2)
- PARVA (parvin alpha)
- TDRKH (tudor and KH domain containing)
- PPP4R3A (protein phosphatase 4 regulatory subunit 3A)
- N4BP1 (NEDD4 binding protein 1)
- CUL9 (cullin 9)
- STC1 (stanniocalcin 1)
- FKBP8 (FKBP prolyl isomerase 8)
- CNTNAP2 (contactin associated protein 2)
- ZSCAN32 (zinc finger and SCAN domain containing 32)
- INPP5B (inositol polyphosphate-5-phosphatase B)
- ABCF2 (ATP binding cassette subfamily F member 2)
- MAST4 (microtubule associated serine/threonine kinase family member 4)
- CDK10 (cyclin dependent kinase 10)
- STRN4 (striatin 4)
- ARHGDIA (Rho GDP dissociation inhibitor alpha)
- PRDX2 (peroxiredoxin 2)
- SETDB1 (SET domain bifurcated histone lysine methyltransferase 1)
- ADCK2 (aarF domain containing kinase 2)
- CCNJL (cyclin J like)
- GK (glycerol kinase)
- SIPA1L3 (signal induced proliferation associated 1 like 3)
- PRMT2IP (PRMT2 interacting protein)
- NDE1 (nudE neurodevelopment protein 1)
- RANGAP1 (Ran GTPase activating protein 1)
- TPRA1 (transmembrane protein adipocyte associated 1)
- EPOR (erythropoietin receptor)
- AKR7A3 (aldo-keto reductase family 7 member A3)
- PTPN21 (protein tyrosine phosphatase non-receptor type 21)
- EGF (epidermal growth factor)

Decreased expression (97):
PAFAH1B2, DESI1, TMEM268, PLAC8, THAP10, PARD6A, POLL, NUDT11, TMEM242, EDC3, PPP3R1, CXCL2, KMT5A, PLEKHO1, ASH1L, HSPA2, AVPI1, PRMT7, LZTR1, TAB1, ABCA11P, TPST2, PLA2G15, SYNE3, LYPD1,
NID2, ZXDC, FAM193B, NCS1, ERMAP, MOB3B, SCML2, DLEU2, IFT54, ST3GAL5, MNX1, GNB1L, AP4M1, METTL16, HIRA, EDIL3, PSENEN, NEAT1, OSMR, SUPT3H, ZKSCAN4, RUNX1-IT1, NECAB3, PCSK7, ZNF770,
DGCR11, VPS33A, TAF15, INCENP, CIRSR, IFI6, CBL, DDX31, CPEB1, TGS1, TRMU, SLC19A2, OPLAH, FGD1, SENP7, PIP5K1A, TUBA3C, YOD1, TAF4B, ADM, CBY1, CALCOCO1, LTBP2, KCTD20, RPS6KA4,
PIM1, KCTD15, THBS3, B4GALNT1, CCDC68, MANEA, IL17RA, ZNF415, IPPK, IPO8, TRIM16, BICRA, STK16, FAM86C1P, MYLK, TBX19, ZNF250, ACTG2, BCL2A1, USP5, ULBP2, ROGDI

Set: mebeverine-7147
